Organism: Homo sapiens
Source: Enrichr library LINCS L1000 Ligand Perturbations
Set type: genes differentially expressed after treatment with a ligand
Resource: https://clue.io/

Up-regulated or higher (149):
AGR2, AKAP12, ALDH1A3, AMIGO2, ANXA1, AREG, ATF3, AXL, BAG3, BASP1, BCL10, BHLHE40, BTG2, BTG3, C3orf52, CAB39, CCL2, CCN1, CCN2, CD55, CDKN1A, CEMIP2, CORO1C, CXCL8, DDX21,
DDX3Y, DKK1, DNMBP, DUSP1, DUSP14, DUSP2, DUSP4, DUSP5, EDN1, EGR1, EGR2, EGR3, EIF1AY, EIF5A, ELK3, ELL2, EMP1, EMP3, EPHA2, EREG, ERO1A, EZR, F2RL1, F3, FBN2,
FHL2, FKBP14, FOS, FOSB, FOSL2, GABPB1, GDF15, GEM, GLIPR1, GLRX, GPR183, GPRC5A, HBEGF, ID1, IER2, IER3, IER5, IGFBP3, INHBA, INPP4B, ISG20, ITGA6, JUN, JUNB, KDM5B,
KDM5D, KLF10, KLF4, KLF6, KRT17, KRT6B, KYNU, LAMC2, LDLR, LGALS1, LIF, LMNA, MAFF, MAPK6, MCL1, MGLL, MIR22HG, MSMO1, NETO2, NR4A1, NR4A2, NR4A3, ODC1, OSBPL3, PALLD,
PHLDA1, PHLDA2, PLAU, PLAUR, PLEK2, PLK3, PMEPA1, PPP1R15A, PTHLH, QSOX1, RGCC, RND3, S100A2, SERPINB2, SERPINB5, SERPINB8, SERPINE1, SFN, SIK1, SLC20A1, SLC7A11, SMAD3, SOX9, SRGN, STC1,
STK17A, TFF1, TGFBR2, THBS1, TICAM1, TIGAR, TIPARP, TM4SF1, TNFAIP3, TNFRSF10B, TNFRSF12A, TRIB1, TSC22D2, TUBB2A, TUBB6, TUFT1, UAP1, UPP1, VEGFA, VEGFC, VIM, ZC3H12A, ZFP36, ZYX

Down-regulated or lower (162):
A2M, ADD3, AGT, ALOX5, APOD, ASMTL, ATP2A3, AUH, B3GNT1, BCAM, BEX1, BPIFA1, C14orf132, C1S, C3, C7, CBX5, CD14, CEP15, CEP57, CEP68, CFB, CHI3L1, COMT, CPD,
CPE, CPNE3, CPT1A, CREB1, CTDSPL, CX3CR1, CXCL12, DAG1, DAPK1, DDC, DDX17, DEPP1, DHFR, DHRS2, DKK3, DNAJA3, DTX4, EFS, EMP2, EPHX1, ERBB3, ESPL1, FGG, FHL1, FN1,
FRZB, FXYD6, GALNT12, GAS1, GATM, GLS, GLUL, GPM6B, GPNMB, GPX4, GUCY1A1, HMG20B, HMMR, HOXA5, HOXC6, IDH1, IGFBP5, IMPA2, ISYNA1, KAZN, KCTD12, LGR5, LPCAT1, LRIG1, LTF,
LUM, LYZ, MAFB, MAGED1, MAN1A1, MAOB, MARCHF6, MDK, MEIS2, MTSS1, MXRA5, MYB, MYH10, NDC80, NDUFS6, NDUFV1, NEFH, NEMP1, NHERF1, NPRL2, NR1D2, NUPR1, NUSAP1, NXN, OLFML3,
PADI2, PAPSS2, PCP4, PDZD2, PEG10, PEG3, PENK, PEX11A, PIK3R1, PLAAT4, PLXNB2, PPM1H, PRKAR2B, PROM1, PRUNE2, PTCH1, PTGIS, PTP4A3, PURA, RAD21, RAPGEF5, RARRES2, RBBP7, RELN, S100A8,
S100A9, SALL2, SCG2, SELENOP, SERPINA1, SERPINF1, SMC1A, SOBP, SPINK1, SRD5A1, SULT1A1, SUV39H1, TARP, TCEAL2, TF, TFPI2, TIMM17B, TK1, TMEM176B, TMT1A, TNFSF10, TNS3, TPD52L1, TRIL, TRIM24,
TSC22D3, TUBB2B, UBA1, UBQLN2, UCP2, VCAM1, VTCN1, WFS1, XBP1, YWHAE, ZNF22, ZNF423

Gene list: TGFA-SKBR3
